HD Grade 0 Markers In Human Frontal Lobe BA4 (HG-U133B) GSE3790
Mus musculus, Enrichr library HDSigDB Mouse 2021

Study: GSE3790
Set type: gene signatures collected for Huntington's disease research
Resource: https://www.hdinhd.org/

Genes (70):
Abtb1, Adcy1, Agap3, Ap2a1, Arfgap1, Arhgef12, Bach1, Cep152, Clec2f, Clhc1, Clip3, Cln8, Col6a6, Ddi2, Dipk1b, Dnajc27, Ebf3, Elf3, Fam217a, Fbxl16, Flywch1, Gata5, Gclm, Gjc1, Hid1,
Igsf5, Kif26a, Kifc2, Kmt2e, Lrrc4b, Lrrfip2, Nadsyn1, Nxf3, Nxpe3, Parvg, Pkhd1, Poldip2, Prokr2, Prr5l, Psph, Ptpn5, Pwwp3a, Rapgef1, Rassf6, Rbm17, Rhbdd2, Rtn4rl2, Sav1, Scn8a, Selenoo,
Sh3glb2, Spg7, Sptbn4, Stox2, Styx, Sulf2, Tango2, Tmem116, Tmem121, Tmem165, Tmem43, Tmem50b, Tmpo, Tnrc6a, Ttll3, Ttyh3, Ubald2, Usp30, Vps54, Zdhhc5
